Organism: Homo sapiens
Source: Harmonizome dataset DeepCoverMOA Drug Mechanisms of Action
Set type: drug perturbation
Association: gene-small molecule associations by differential expression of gene following small molecule perturbation
Measurement: protein expression by mass spectrometry

High expression (99):
TPM4 ANGPTL4 UBE2B GMCL2 MAGEA2 DMTN CLASP1 BLOC1S5 SHFL SH3D19 FANCM ZXDB APOB ZNF101 SUPT7L HIF1A PTRHD1 ZNF160 SPPL2A CDKN1B ACD MYL3 ZNF142 CFAP36 COQ4
PPP1R2 PVR ZNF771 TMEM147 CDK2AP1 GSTA1 SELENOS DNAAF2 BOLA3 ABCA7 TPM2 WSB2 WSB1 HSCB DYRK2 BTBD3 AZGP1 TANK ZNF2 FAM117B PDRG1 ABHD14A PML ZNF624 AMZ2
TIPIN TPM3 TACC3 CHCHD4 MTFR1L SCD ASDURF MBP MED31 HNRNPU DCDC1 FGFR1OP2 FAM89A ELOVL1 SDHAF4 ZNF711 ATXN1L NDOR1 TMEM62 DHRS1 VHL PNPO TFR2 IGBP1 ELFN1
MCRIP1 POLR3K BAG3 SEMA3F RNF223 BCL10 RNF7 WTAP NR4A2 RAB35 ZBTB9 RETSAT PAIP2 ZNF484 SGTA FBXO46 ELOC TACSTD2 RAB4A ARPP19 EIF4B VAPB LSM3 OTUD5

Low expression (100):
- RAD52 (RAD52 DNA repair protein)
- DENND5A (DENN domain containing 5A)
- LMOD1 (leiomodin 1)
- DUS4L (dihydrouridine synthase 4 like)
- TSSC4 (tumor suppressing subtransferable candidate 4)
- ABTB1 (ankyrin repeat and BTB domain containing 1)
- PARP3 (poly(ADP-ribose) polymerase family member 3)
- KSR2 (kinase suppressor of ras 2)
- TC2N (tandem C2 domains, nuclear)
- ZFTA (zinc finger translocation associated)
- HOXB4 (homeobox B4)
- POMT1 (protein O-mannosyltransferase 1)
- ABCB4 (ATP binding cassette subfamily B member 4)
- EIF4EBP1 (eukaryotic translation initiation factor 4E binding protein 1)
- NR1D2 (nuclear receptor subfamily 1 group D member 2)
- POMT2 (protein O-mannosyltransferase 2)
- TRIM39 (tripartite motif containing 39)
- ZBED6 (zinc finger BED-type containing 6)
- N4BP2L2 (NEDD4 binding protein 2 like 2)
- MMP14 (matrix metallopeptidase 14)
- TSPOAP1 (TSPO associated protein 1)
- KMT2B (lysine methyltransferase 2B)
- FAAH2 (fatty acid amide hydrolase 2)
- CAPN6 (calpain 6)
- ABHD2 (abhydrolase domain containing 2, acylglycerol lipase)
- F8 (coagulation factor VIII)
- TCEA2 (transcription elongation factor A2)
- SIGIRR (single Ig and TIR domain containing)
- CHRNA5 (cholinergic receptor nicotinic alpha 5 subunit)
- SH3BGRL2 (SH3 domain binding glutamate rich protein like 2)
- SKIL (SKI like proto-oncogene)
- SYN2 (synapsin II)
- PIAS3 (protein inhibitor of activated STAT 3)
- ATP2A1 (ATPase sarcoplasmic/endoplasmic reticulum Ca2+ transporting 1)
- NPHP3 (nephrocystin 3)
- EEF1A1 (eukaryotic translation elongation factor 1 alpha 1)
- SAT2 (spermidine/spermine N1-acetyltransferase family member 2)
- HFM1 (helicase for meiosis 1)
- RFNG (RFNG O-fucosylpeptide 3-beta-N-acetylglucosaminyltransferase)
- MTSS2 (MTSS I-BAR domain containing 2)
- ZSCAN5A (zinc finger and SCAN domain containing 5A)
- CNNM1 (cyclin and CBS domain divalent metal cation transport mediator 1)
- PTP4A2 (protein tyrosine phosphatase 4A2)
- PITPNM2 (phosphatidylinositol transfer protein membrane associated 2)
- ENC1 (ectodermal-neural cortex 1)
- DMD (dystrophin)
- GGT1 (gamma-glutamyltransferase 1)
- DHRS13 (dehydrogenase/reductase 13)
- IGFN1 (immunoglobulin like and fibronectin type III domain containing 1)
- EIF2B4 (eukaryotic translation initiation factor 2B subunit delta)
- RNF170 (ring finger protein 170)
- ZNF417 (zinc finger protein 417)
- ARL6IP6 (ARF like GTPase 6 interacting protein 6)
- CREB3L2 (cAMP responsive element binding protein 3 like 2)
- CIRSR (corepressor of RBPJ and splicing regulator)
- GPR161 (G protein-coupled receptor 161)
- LIME1 (Lck interacting transmembrane adaptor 1)
- CBFA2T2 (CBFA2/RUNX1 partner transcriptional co-repressor 2)
- ELAPOR2 (endosome-lysosome associated apoptosis and autophagy regulator family member 2)
- TMEM39B (transmembrane protein 39B)
- CHAC1 (ChaC glutathione specific gamma-glutamylcyclotransferase 1)
- CTSL (cathepsin L)
- TTLL4 (tubulin tyrosine ligase like 4)
- TSTD1 (thiosulfate sulfurtransferase like domain containing 1)
- SATB1 (SATB homeobox 1)
- MED22 (mediator complex subunit 22)
- SLC39A3 (solute carrier family 39 member 3)
- TOMM5 (translocase of outer mitochondrial membrane 5)
- DENND4A (DENN domain containing 4A)
- ATP6V0A1 (ATPase H+ transporting V0 subunit a1)
- SLC1A3 (solute carrier family 1 member 3)
- FGF2 (fibroblast growth factor 2)
- ZNF552 (zinc finger protein 552)
- FHIT (fragile histidine triad diadenosine triphosphatase)
- TSPYL2 (TSPY like 2)
- CEP85L (centrosomal protein 85L)
- BFAR (bifunctional apoptosis regulator)
- SLC2A4RG (SLC2A4 regulator)
- LPIN1 (lipin 1)
- DCBLD1 (discoidin, CUB and LCCL domain containing 1)
- BDH2 (3-hydroxybutyrate dehydrogenase 2)
- TOMM7 (translocase of outer mitochondrial membrane 7)
- PHF1 (PHD finger protein 1)
- ANTXR1 (ANTXR cell adhesion molecule 1)
- NKAPD1 (NKAP domain containing 1)
- CRPPA (CDP-L-ribitol pyrophosphorylase A)
- ADGRG6 (adhesion G protein-coupled receptor G6)
- MYPOP (Myb related transcription factor, partner of profilin)
- SEMA3B (semaphorin 3B)
- TNFRSF6B (TNF receptor superfamily member 6b)
- METRNL (meteorin like, glial cell differentiation regulator)
- KCTD18 (potassium channel tetramerization domain containing 18)
- NOL3 (nucleolar protein 3)
- ZNF776 (zinc finger protein 776)
- ZNF57 (zinc finger protein 57)
- RABEP2 (rabaptin, RAB GTPase binding effector protein 2)
- SMARCC2 (SWI/SNF related BAF chromatin remodeling complex subunit C2)
- MIF (macrophage migration inhibitory factor)
- ZBTB49 (zinc finger and BTB domain containing 49)
- HLA-B (major histocompatibility complex, class I, B)

Set: Laropiprant
Link: https://pubchem.ncbi.nlm.nih.gov/compound/9867642
